Organism: Homo sapiens
Source: Harmonizome dataset LINCS L1000 CMAP CRISPR Knockout Consensus Signatures
Set type: gene perturbation
Association: gene-gene associations by differential expression of gene A following perturbation of gene B
Measurement: gene expression by L1000 assay

Increased expression (250):
SFRP1, FABP4, APOD, TGFBR3, TCN1, SLC38A1, GATM, CAV1, GOLGA8A, SYNM, COL15A1, SPINK1, KANK1, CRISP3, DDX21, BEX1, PLBD1, CTSG, FNDC3B, MAN2A1, PLS1, ELANE, KCTD12, CA2, AKR1B10,
GAS1, ASPH, MGLL, HSD17B2, FHL1, ME2, FAM120A, NIBAN1, DMD, CREB3L2, CFD, ANXA3, S100A8, ACSL1, ABCA8, CHD9, KIF14, LRRFIP1, TPBG, ITM2A, SACS, DPYD, SLC75A1, AZU1, SCGB2A2,
MDFIC, PCSK5, ITGA6, RTN4, CANX, NOVA1, DMXL2, STOM, MYOF, ATAD2, ACSL4, ZMIZ1, IGF2BP3, TENT5A, PRTN3, TAOK3, NFIB, NCK1, HACD3, AHCYL1, SERPINB2, CFH, RNASE3, OGT, ACTG2,
MACF1, CHRDL1, ELP1, CLIP1, RCAN1, RNASE2, UBR5, PDGFD, CD58, DPP8, VCL, SGCE, ANK2, SEC62, BMAL2, TACC1, EIF4G1, MYBPC1, GOLGA8H, GOLM1, TNFAIP8, PEG10, NAV3, TPD52, GNAQ,
FGL2, NCOA2, IGFBP5, ANKRD10, NNT, REV3L, CSGALNACT1, CD164, SRPX, NOTCH2, GNE, PAXBP1, TCERG1, KCTD9, TNC, PROM1, SRSF1, G0S2, TSPAN7, VPS28, DST, IARS1, LGALS4, SLC39A6, SCPEP1,
USP32P2, MTUS1, SLC39A14, RBM47, SORBS1, EGFR, CLINT1, ARHGAP32, PJA2, SOBP, AHNAK, ADGRL2, ITIH5, HIPK1, SETBP1, SLC2A5, MFAP5, TMT1A, PLOD2, TNPO1, OSMR, LGALS3BP, VPS13C, HLTF, ARID5B,
SEL1L, PLA2G2A, ALB, SLC25A36, PPL, MFAP4, RBMS1, GALNT12, ADAM10, TRIO, TASOR2, CSDE1, DEFA4, KYNU, SLC7A1, EXOC5, HK2, KPNA4, CELF2, RUFY3, TSC22D2, SLTM, FYN, ZNF281, KAT2B,
PLAGL1, MATN2, ZFC3H1, PLTP, CRYBG1, IGSF3, TMED5, NT5E, AKR1C2, SPOCK1, ZBTB35, XPO7, LMO2, PIAS1, UAP1, RBM26, KPNA6, LPP, DHRS2, DDX3X, SMAD3, NCOA3, GLS, RBM25, PKN2,
XIC, ANKRD12, WWTR1, DNAJA3, VNN1, DLG1, DMXL1, PSMD5, PPP2R5E, NRIP1, CAV2, JMJD1C, SULT1C2, SOX11, FAM13B, PTPRZ1, RHOBTB3, SPTBN1, PMP22, CEACAM8, DUOX2, TRPC1, VLDLR, PTGIS, UBA6,
NLGN4X, PTCH1, SMARCA2, ANXA1, ATP11B, PPP1R12A, VPS13B, SERPINB8, NECTIN3, YES1, SUB1, PNISR, DNMBP, SPDL1, MTDH, TLE4, TNFAIP6, TMEM43, NEAT1, THOC2, CADPS2, ALDH1A1, MTA1, DNMT1, CYP26B1

Decreased expression (250):
IGFBP2, TXNDC9, ACP5, CD52, NNMT, BGN, RPS4Y1, DACH1, DERA, MDK, SAT1, NRGN, CEMIP, AEBP1, CRIP1, GSTO1, GPX1, CDH1, EPCAM, CCDC85B, MSMO1, MICAL2, VAMP8, PAEP, LAPTM4B,
IFI6, DNAJC15, SCAND1, NDUFB7, THBS1, MSLN, FCN3, LBH, MSMB, SLC25A6, POLR1D, INHBA, HOPX, NEU1, DNAJC12, SPINT2, APOC1, LRRC15, CETN2, RGCC, CHKB, QPCT, PFDN5, GSTZ1, CYP4B1,
TCIM, KDM5D, IER5, BPIFA1, TRAPPC2L, MMP11, ODC1, MXRA7, NVL, TMEM14B, MUC16, RNF167, KRT19, BANF1, NQO1, PTK7, SCGB1A1, HPCAL1, MLPH, EIF5A, GMPR, CCNB1IP1, ATF3, NPIPB3, RAB13,
ICAM2, AHCY, FTH1, SLC44A4, SNHG32, COG2, RGS10, GPX4, EIF1AY, TBX2, GCHFR, COX7A2L, GCAT, FIS1, MYCL, MBOAT7, S100A13, EFNA1, HMGB3, ICA1, PSMA6, MARCKSL1, BPHL, MMP10, TSC22D1,
RBX1, CHST1, NR4A1, HYAL2, NDUFB1, MRPL57, NEBL, TIMM8B, GAS6, ASMTL, NPC2, RNF5, DNAJC7, TMEM204, HEY1, CKS2, SEMA4C, MLF1, SFTPD, COMP, ANOS1, HMGCS1, MMP1, SERPINH1, DDAH2,
ATP5F1E, CD4, CRYM, DSP, ASS1, RAE1, ZBED1, WFDC2, NSDHL, HLA-DQA1, SKIC8, ORC4, ERGIC3, DDIT3, CUTA, IFT52, SNX6, GAS2L1, GNG4, TBXA2R, UTP14A, EPHX1, FKBP10, SFTPC, AAMDC,
ISG15, KRT18, ATP6V1F, WFDC1, DCTPP1, BCL11A, CTSD, SPOCK2, RPA2, HSD17B8, LAMP3, TDP2, ATOX1, PHYH, ECM1, NXN, SELENBP1, EYA2, AP1M2, TRIB2, CLDN3, BUD31, SNAI2, COX7A1, RPP40,
ZNHIT1, RAMP1, EIF4E2, RHOB, ZNF544, ID1, SDS, PHLDA2, H2AC25, PSMD13, NEDD9, SMARCD3, RPS5, UFM1, CHAC1, LTB, TBCC, TUBA1A, RBM3, IRF7, SUMO1, COL10A1, ACOX2, RFXANK, NSL1,
SMARCD2, VEGFA, DHCR24, CYP27A1, LRRC32, TRAF4, ARF5, TSEN34, DRG1, COLEC11, SLC47A1, AP3M2, ECI2, ASB13, GPRC5C, ADGRF5, GDPD5, FZD1, CLEC7A, MAD1L1, COG7, POLB, TESK1, TFPT, COX4I1,
FGG, DOK5, NXT1, IDI1, BLTP2, NT5C3A, IFITM1, POLR2G, PRDX2, ANXA6, NSMF, UFD1, NR4A2, PYCARD, NDUFB11, SERPINB6, GTPBP8, FGGY, RPS14P3, CD2, SPON1, EXT1, MUC5B, EGFL7, POR

Gene list: FCSK
fucose kinase (NCBI Entrez Gene Database, 197258)
Link: https://ncbi.nlm.nih.gov/gene/197258
